UHRF1
Homo sapiens, Harmonizome dataset CM4AI KOLF21J CRISPRi Gene Perturbation Atlas

ubiquitin-like with PHD and ring finger domains 1. This gene encodes a member of a subfamily of RING-finger type E3 ubiquitin ligases. The protein binds to specific DNA sequences, and recruits a histone deacetylase to regulate gene expression. Its expression peaks at late G1 phase and continues during G2 and M phases of the cell cycle. It plays a major role in the G1/S transition by regulating topoisomerase IIalpha and retinoblastoma gene expression, and functions in the p53-dependent DNA damage checkpoint. It is regarded as a hub protein for the integration of epigenetic information. This gene is up-regulated in various cancers, and it is therefore considered to be a therapeutic target. Multiple transcript variants encoding different isoforms have been found for this gene. A related pseudogene exists on chromosome 12. [provided by RefSeq, Feb 2014] (NCBI Entrez Gene Database, 29128)

Set type: gene perturbation
Association: gene-gene perturbation associations by differential expression of gene A following perturbation of gene B
Measurement: gene expression by RNA-seq

Increased expression (245):
SHISA8 HBG2 LAPTM5 MS4A6E TM4SF1 NPBWR1 ASB5 OR10G4 DUSP15 KRABD1 CYSLTR1 BSX S100P F9 UNC93A MT3 MRC1 COXFA4L3 FAM237A LRRC8C-DT MYOZ2 IRX5 CYP4A22 CA5A MAGEA6
OR51A7 TSGA13 BATF FOLR3 ENTHD1 ANKRD22 GJB5 MAGEA3 GJB4 CRISP2 GRXCR2 PRODH2 OTUD6A IL23R ALDH8A1 ACY3 SGCA OR2B11 S100A5 GNG13 OR51D1 CD68 OCM2 OR51L1 SPP2
LRRC10B C1orf141 CACNG1 CPB1 G6PC2 GPR52 GPR55 TRPC7 SPEM1 HOXC4 KHDC1L SAMD9L TAF1L MS4A3 PRG4 MYH8 H1-1 DRC5 LOC124903372 SERTM2 EZHIP CCDC197 PPDPFL DERPC ALPG
GPR132 SAA2 NKX2-4 EIF2D TBX5 SPANXB1 TSHB NKAPL SLC6A7 CHRND DTHD1 MAGEB2 SBSN S100G LSP1 CREB3L3 APOBEC4 SLAMF1 SCRT1 NXPE2 FAM90A12 ACSM4 GP5 POF1B SYNE3
QNG1 CTAGE9 ANKRD66 EMX2 PTF1A LRTM2 PRTN3 CT55 KIF4B ANKRD62 KCNA6 GPR50 OR9Q1 HGFAC GAL3ST2 MYF6 WFDC6 C16orf78 NT5C1B CTSG CTSE F13B SERPINB5 OPALIN PPP1R27
TEX26 PNLIP TRAK2 KCNV1 CDH19 APOC3 OR6X1 CHI3L2 PLA1A EPGN CDRT15L2 MTPN FCER1A NAP1L2 LYZL1 ATP6V0D2 TGM7 DEFB126 APOA5 NEUROD1 GLT6D1 POTEE TECRL ABCA13 CD3E
ANXA8 C9orf50 FBXO2 MCM9 PITX2 C20orf204 TIGAR ABCB4 TBC1D32 PDZRN4 ENDOD1 PIK3IP1 CRADD DEMA1 FZD3 ASL MPRIP RPL10 PCGF3 CHAC2 STX16 RPL18 CCDC102A HHLA1 SNTB1
RAB10 HAS1 APOBEC3C CFAP46 HNRNPA2B1 AMIGO2 BEX1 JUND AOAH MS4A15 SLC25A45 HMGXB4 CLCN6 SMIM43 RP1 SLC2A14 RAD21L1 ADAMTS19 PHACTR3 ZNF575 PCDHGB1 KCNK4 SHE OXT MAGI3
FDXACB1 ZNF557 MEI1 PDRG1 ZNF28 FAAP20 CPNE1 IL6 PGM2L1 CLPTM1L CSDC2 ASPG ANO10 CARD8 DNAH6 TAPBP NFIA CENPH DMAP1 KRT8 SLC71A1 TPM4 ZBTB38 RINT1 SFRP1
ZNF671 SYDE1 UBR7 KLC4 ZSCAN16 SEMA6D MLH3 SREBF2 CACNA1C AP5M1 ADAMTS20 MED7 CHODL FSAF1 SDR42E1 SCAPER SLC15A2 COP1 ZNF354C TNS1-AS1

Decreased expression (123):
SEMA4F, ZMYND15, THSD8, KISS1, MSX2, AGXT2, PTPRC, ARSF, PCDHA3, TF, FBXO39, ADAD2, TKTL1, CX3CL1, MUC6, GLUD2, AZGP1, OPRK1, NPIPB9, CDKN2A, CCDC198, SHBG, C5AR2, IL40, GAMT,
GPR62, TAS2R19, PPM1H, LRRC71, PTGER1, KRT17, PCDHGC3, CDKN2B, ACSS1, NUP133, TSPAN13, SRSF1, DNAJC12, SNX31, GALNT9, CHAMP1, MLEC, FBXO33, RAB27B, MARCHF2, TMEM167A, THBS2, SUMF2, ARPP19, SHANK2,
ANKRD39, FERMT3, PRKACB, PI4KB, AURKC, TSEN2, UBE2Q2, PORCN, FGFR2, SEPTIN3, ETFA, KICS2, ORAI3, SOS2, MDGA1, MEOX2, DNAJC11, CHST8, PRMT2, NUP210, SYCP1, CEP41, HS3ST3A1, ZNF486, SRRM3,
SAXO4, SPATA1, PCDHA13, P2RX7, DAB2IP, ACSL5, TMEM164, DOCK7, MICU1, ZNF426, B3GNT7, IGFBPL1, UGT8, SCN4A, CAVIN3, HELLS, PABIR3, PABPC1L2A, PSRC1, CFAP58, SLC22A23, CSMD2, GATB, PREX2, ADARB2,
DUSP22, SNRPN, CACNA1A, FBXL19, RP2, RASSF6, CDHR3, NMRK1, ST6GAL2, TRNAU1AP, BBS7, NAA80, CPNE9, SIT1, TAF6L, KIF18B, FCHSD1, ZHX3, RMDN3, B4GALT7, RBBP5, TFB1M, MYO5A
